Gene set: NKX2-6
Species: Homo sapiens
Database: Harmonizome dataset CM4AI KOLF21J CRISPRi Gene Perturbation Atlas
Description: NK2 homeobox 6 (NCBI Entrez Gene Database, 137814)
Set type: gene perturbation
Association: gene-gene perturbation associations by differential expression of gene A following perturbation of gene B
Measurement: gene expression by RNA-seq

Increased expression (176):
ASB9, SOWAHB, CXCR6, CLEC2A, TG, PPP5C, MSC, AZGP1, SPDEF, RINT1, DDC, SERPINA10, KLHL41, PIGZ, LRRC61, MROH5, CAPS, RTL9, ISM2, POTEI, LY86, P4HA1, RASSF10, PRODH2, OSGIN1,
HTR6, MS4A4E, FBXL8, SERPINA11, CELA2A, IL22RA1, TRIM10, OR10A4, PDZD9, GPR75-ASB3, SGTA, DLX4, POSTN, ADGB, OTUD6A, SPRR1B, C11orf87, SHTN1, GPR21, OLIG1, PLCH2, PAX3, KCNJ1, PRL, GJB5,
GSTM5, GJB2, MS4A6E, PARVB, NFASC, LTB4R2, KRT80, TAF9B, TMPRSS3, ADRB1, LOC107986837, MCHR2, GBP2, TEX50, DUT-AS1, ZNF593OS, CTXND1, SPAAR, GPRASP3, ALDOB, SUCLG2, SHISA8, ASB7, PIWIL1, GZMM,
SACS, OR2AT4, MSX1, CLDN2, LIPF, P2RY6, CRACR2A, FOXI2, GAPT, GATA3, GATA6, SYT10, OR10AG1, PLB1, TACR2, CDKN2A, ACKR5, CPZ, SCML4, MAP3K19, KAZALD1, ADAM2, TPSB2, TRADD, CPA3,
TREH, CYP2A6, DHX15, DYTN, ITGBL1, MYF6, CNTF, ERICH4, GPR12, TNR, C11orf91, BCL2L1, AGXT2, LOC102723971, SLC6A20, HIGD2B, CTRB1, FLRT2, LGALS12, DYNC1I1, CLEC18B, TRIML1, CTSS, LYZ, KISS1,
COL6A5, EGR2, KLK3, ZC3H12D, TPPP3, SCNN1D, SYNGR4, PHACTR3, KHDRBS2, ZC2HC1B, PITX1, PITX2, PRG2, ZNF648, OR14A2, TMEM88, PLA2G1B, OR4E2, PCDHGA11, KIAA1755, PRDM12, SLC39A12, PBX4, TCEAL5, RXRG,
HIC1, SLC22A9, ZNF804B, TRAF3IP3, GREM1, POTEF, DDX4, ALOX5AP, WDFY4, TBC1D21, AGRP, TOPAZ1, TMEM181, POTED, GH1, TEX35, TMPRSS15, THEM5, SYTL4, CD80, ZC3H7B, AIG1, COL28A1, RP1L1, BNIP3L,
E2F5

Decreased expression (71):
- ZNF222 (zinc finger protein 222)
- RCN2 (reticulocalbin 2)
- SCO2 (synthesis of cytochrome C oxidase 2)
- CCDC39 (coiled-coil domain 39 molecular ruler complex subunit)
- PCDHGA7 (protocadherin gamma subfamily A, 7)
- C11orf52 (chromosome 11 open reading frame 52)
- NAB1 (NGFI-A binding protein 1)
- SLC5A4 (solute carrier family 5 member 4)
- LRRTM1 (leucine rich repeat transmembrane neuronal 1)
- CHADL (chondroadherin like)
- COQ10B (coenzyme Q10B)
- CD1D (CD1d molecule)
- CYP2E1 (cytochrome P450 family 2 subfamily E member 1)
- TPD52 (tumor protein D52)
- C1orf198 (chromosome 1 open reading frame 198)
- NME5 (NME/NM23 family member 5)
- PSMC5 (proteasome 26S subunit, ATPase 5)
- CEP104 (centrosomal protein 104)
- PLEKHO2 (pleckstrin homology domain containing O2)
- TEX101 (testis expressed 101)
- THSD8 (thrombospondin type 1 domain containing 8)
- CIMAP1D (CIMAP1 family member D)
- GARIN1A (golgi associated RAB2 interactor 1A)
- MATCAP1 (microtubule associated tyrosine carboxypeptidase 1)
- INTS15 (integrator complex subunit 15)
- SMIM38 (small integral membrane protein 38)
- ACP3 (acid phosphatase 3)
- MYG1 (MYG1 exonuclease)
- FAM185A (family with sequence similarity 185 member A)
- ACTA2 (actin alpha 2, smooth muscle)
- F11R (F11 receptor)
- RMND5B (required for meiotic nuclear division 5 homolog B)
- NPFF (neuropeptide FF-amide peptide precursor)
- CLIP4 (CAP-Gly domain containing linker protein family member 4)
- NRF1 (nuclear respiratory factor 1)
- CEP295NL (CEP295 N-terminal like)
- ABCG5 (ATP binding cassette subfamily G member 5)
- OGFRL1 (opioid growth factor receptor like 1)
- TOMM40 (translocase of outer mitochondrial membrane 40)
- CXCR4 (C-X-C motif chemokine receptor 4)
- C5orf22 (chromosome 5 open reading frame 22)
- EEF1G (eukaryotic translation elongation factor 1 gamma)
- HUS1B (HUS1 checkpoint clamp component B)
- FAM209B (family with sequence similarity 209 member B)
- MZB1 (marginal zone B and B1 cell specific protein)
- IL3RA (interleukin 3 receptor subunit alpha)
- LRRC3 (leucine rich repeat containing 3)
- ALDH3A1 (aldehyde dehydrogenase 3 family member A1)
- ABLIM3 (actin binding LIM protein family member 3)
- CCDC71 (coiled-coil domain containing 71)
- TMEM107 (transmembrane protein 107)
- FZD7 (frizzled class receptor 7)
- MARVELD1 (MARVEL domain containing 1)
- LMBRD2 (LMBR1 domain containing 2)
- FGF8 (fibroblast growth factor 8)
- S100A2 (S100 calcium binding protein A2)
- ADAMTS12 (ADAM metallopeptidase with thrombospondin type 1 motif 12)
- FANCD2OS (FANCD2 opposite strand)
- TTLL3 (tubulin tyrosine ligase like 3)
- ASCL3 (achaete-scute family bHLH transcription factor 3)
- ZC3H8 (zinc finger CCCH-type containing 8)
- ZNF324B (zinc finger protein 324B)
- C5AR1 (complement C5a receptor 1)
- HEPHL1 (hephaestin like 1)
- NOTCH4 (notch receptor 4)
- CFAP70 (cilia and flagella associated protein 70)
- PIK3IP1 (phosphoinositide-3-kinase interacting protein 1)
- LIF (LIF interleukin 6 family cytokine)
- RLN1 (relaxin 1)
- FAM222A (family with sequence similarity 222 member A)
- PTS (6-pyruvoyltetrahydropterin synthase)
